Set: BRD-K03063480_PF-477736_PC3_24_h_1.11_um
Species: Homo sapiens
Database: Harmonizome dataset LINCS L1000 CMAP Signatures of Differentially Expressed Genes for Small Molecules
Set type: small molecule perturbation
Association: gene-small molecule associations by differential expression of gene following small molecule perturbation
Measurement: gene expression by L1000 assay

Increased expression (58):
- 1060P11.3
- AGR2 (anterior gradient 2, protein disulphide isomerase family member)
- ALDH1A2 (aldehyde dehydrogenase 1 family member A2)
- AREG (amphiregulin)
- ASNS (asparagine synthetase (glutamine-hydrolyzing))
- ASS1 (argininosuccinate synthase 1)
- ATF4 (activating transcription factor 4)
- ATP1B1 (ATPase Na+/K+ transporting subunit beta 1)
- AVPI1 (arginine vasopressin induced 1)
- CARS1 (cysteinyl-tRNA synthetase 1)
- CBS (cystathionine beta-synthase)
- CCL20 (C-C motif chemokine ligand 20)
- CCND2 (cyclin D2)
- CEACAM5 (CEA cell adhesion molecule 5)
- CHAC1 (ChaC glutathione specific gamma-glutamylcyclotransferase 1)
- CREM (cAMP responsive element modulator)
- CTH (cystathionine gamma-lyase)
- DDIT4 (DNA damage inducible transcript 4)
- DLK1 (delta like non-canonical Notch ligand 1)
- DNAJC12 (DnaJ heat shock protein family (Hsp40) member C12)
- E2F2 (E2F transcription factor 2)
- FUCA1 (alpha-L-fucosidase 1)
- GARS1 (glycyl-tRNA synthetase 1)
- GAS1 (growth arrest specific 1)
- GATA6 (GATA binding protein 6)
- H2AC6 (H2A clustered histone 6)
- H2BC12 (H2B clustered histone 12)
- H3C10 (H3 clustered histone 10)
- IFITM1 (interferon induced transmembrane protein 1)
- KRT18 (keratin 18)
- MOCOS (molybdenum cofactor sulfurase)
- MSLN (mesothelin)
- NR4A2 (nuclear receptor subfamily 4 group A member 2)
- NR4A3 (nuclear receptor subfamily 4 group A member 3)
- NUPR1 (nuclear protein 1, transcriptional regulator)
- PAWR (pro-apoptotic WT1 regulator)
- PBX1 (PBX homeobox 1)
- PCK2 (phosphoenolpyruvate carboxykinase 2, mitochondrial)
- PCSK1 (proprotein convertase subtilisin/kexin type 1)
- PDE4D (phosphodiesterase 4D)
- PDLIM5 (PDZ and LIM domain 5)
- PHGDH (phosphoglycerate dehydrogenase)
- PLPP3 (phospholipid phosphatase 3)
- PSAT1 (phosphoserine aminotransferase 1)
- PTGS2 (prostaglandin-endoperoxide synthase 2)
- RYBP (RING1 and YY1 binding protein)
- SELENOP (selenoprotein P)
- SERINC3 (serine incorporator 3)
- SIK1 (salt inducible kinase 1)
- SLC38A1 (solute carrier family 38 member 1)
- SLC7A11 (solute carrier family 7 member 11)
- SLC7A5 (solute carrier family 7 member 5)
- STAT3 (signal transducer and activator of transcription 3)
- STC2 (stanniocalcin 2)
- TGIF1 (TGFB induced factor homeobox 1)
- TRIB3 (tribbles pseudokinase 3)
- TSPAN13 (tetraspanin 13)
- WT1 (WT1 transcription factor)

Decreased expression (25):
ABCC5, ADRB2, ANXA1, BMP4, CAPG, CCP110, CD59, CYP1B1, FCER1A, KRT14, KRT5, MGLL, MNDA, MT1E, PAN2, RRAGD, S100A2, S100A8, SERPINE1, SFN, SLC16A3, SOX9, SPOCK1, SULT1C2, TIAM1
